Organism: Rattus norvegicus
Source: Enrichr library DrugMatrix
Set type: genes differentially expressed in rat or human cells and tissues after a compound
Resource: https://ntp.niehs.nih.gov/drugmatrix/

Up-regulated or higher (317):
Abcb11, Abtb2, Acaa1b, Acaa2, Acadl, Acadvl, Acat1, Acox2, Acp3, Acsl4, Adam10, Adam15, Adora1, Adra1b, Adra1d, Adra2b, Agxt2, Akap6, Alas1, Alpk3, Amfr, Anapc2, Apoa1, Apoe, Araf,
ARD1, Arf5, Arg1, Arhgap8, Arl4a, Asic3, Tat, Atp1b1, Atp5f1c, Atp5mc3, Avpr1a, B3gnt7, Bach1, Banf1, Bcas2, Bckdhb, Bsg, Btg2, C18h18orf32, C5h1orf50, C8b, Ca3, Capn15, Capn9, Ccng1,
Ccr5, Cd14, Cdc45, Cdkn1a, Ceacam9, CES5, Chac1, Chrna1, Chst10, Ciapin1, Cib2, Cisd1, Clpp, Clpx, Clybl, Cpt1a, Crat, Creb1, Ctsl, Cyb5a, Cyp17a1, Cyp1a1, Cyp1a2, Cyp1b1, Cyp2a2,
Cyp2c6, Cyp3a18, Cyp3a23-3a1, Cyp7a1, Dao, Dapk1, Ddx24, Decr1, Dnajc15, Uox, Dus1l, Dusp2, Ebf1, Eef1b2, Eif3g, Eif5, Emc6, Ephx2, Etfb, F10, Faap24, Fahd2a, Fbxo9, Fbxw5, Fcna,
Fgb, Flna, Fos, Foxa3, Fth1, G6pc1, Gadd45a, Gars1, Gatad2b, Gc, Gda, Gdf15, Gfra3, Ghdc, Glod5, Glyatl2, Gnmt, Gorasp1, Gpha2, Grik5, Grm7, Gsta2, Gstt3, H1f0, Haao,
Hadhb, Hmga2, Hrg, Hspb3, Hspe1, Ibsp, Igfbp2, Il6r, Inhbe, Insig2, Isg20l1, Itm2c, Ivd, Katnbl1, Kcna2, Kcnt1, Khk, Kmt2b, Lage3, Ldha, Leng9, Ltap1, Luc7l2, Mapk14, Marchf9,
Mat1a, Mbd3, Mcpt1, Me1, Mfsd2a, Mgat1, Mgat3, Micu2, Mif, Mrnip, Mrpl43, Mrps23, Mrps31, Mrps5, Msrb1, Mtarc2, Muc17, Musk, Myd88, Myo9a, Naxe, Ndufa3, Ndufb8, Ndufs7, Nedd8,
Nipsnap1, Nme3, Nptxr, Nradd, Ntmt1, Nupr1, Odc1, Olr1, P2rx2, Pabir1, Pah, Papss1, Pbld1, Pccb, Pcsk7, Pecr, Pemt, Perp, Pfdn1, Pfkfb1, Pgam1, Pgap6, Pigu, Pitpnb, Pkd2,
Pklr, Pld2, Plpp3, Pnck, Pnpla2, Polg2, Polr2i, Pom121, Pon1, Popdc2, Ppcs, Ppm1f, Ppp4r3a, Prdx4, Prelid1, Prodh2, Prph, Prpsap2, Psma2, Psmb3, Psmb7, Psmc4, Psmd11, Psmd13, Psmd6,
Psme1, Ptgis, Ptpn7, Pttg1ip, Puf60, Pxmp4, Rab17, Rab43, Rab5if, Rai14, Ran, Rarres2, Rbm25l1, Rbm8a, RGD1561181, Rnpep, Rpl18, Rpl32, Rps10, Rps15, Rps17, Rps20, Rps3a, Rrp7a, S100b,
Sar1b, Sars1, Scn4a, Sdf2l1, Sds, Sephs2, Serpini2, Sert1, Sh2b1, Shmt2, Slc14a2, Slc17a5, Slc25a25, Slc2a5, Slc38a2, Slc4a1, Slc6a18, Slc7a12, Slc7a7, Slc7a9, Slk, Slpi, Slurp1, Smad5, Sms,
Sparc, Spon2, Spp2, Srrm2, Sstr2, Stx1b, Sult1b1, Sumo3, Syt11, Tacr1, Taldo1, Timm21, Tln2, Tmem14c, Tmem176a, Tmem263, Tnf, Tnfrsf11b, Tollip, Tprg1l, Tpsb2, Trap1, Trnt1, Tsku, Ttc1,
Txn1, Txnip, Ubald1, Ube2b, Ube2g2, UGT1A6, Uqcc2, Use1, Usp2, Vamp4, Vdr, Vps33b, Vps51, Zfp354a, Zfp787, Zp3, Zranb3

Down-regulated or lower (283):
Aadac, Abca8a, Abcc2, Abhd14b, Acly, Acox1, Acss2, Adh1c, Adi1, Adtrp, Ak3, Akr1a1, Akr1c14, Akr1d1, Alad, Alb, Aldh3a2, Aldh6a1, Amacr, Ammecr1l, Ang, Ankrd13c, Ankrd46, Apcs, Apoa5,
Apoc1, Atp5f1a, Atp5mc1, Atp5mc2, Azgp1, Baat, Bet1, Bkgd, Bri3, Bzw1, C13h1orf115, C1qa, C1s, C2, C4bpa, C4bpb, C9, Carhsp1, Cbs, Ccdc47, Ccl6, Cd302, Cd74, Cdc42, Cdh1,
Cdo1, Cebpa, Cept1, Ces1c, Cfi, Churc1, Cldn3, Comt, Copa, Cops9, Cp, Cpb2, Cpq, Creld2, Crym, Csad, Csrp1, Cth, Ctsc, Cul3, Cxcl1, Cxcl12, Cxxc5, Cyp2c11, Cyp2c22,
Cyp2e1, Cyp4f6, Cyp51, Dcxr, Ddc, Ddx6, Depp1, Dgat2, Dhtkd1, Diaph1, Dmgdh, Dnase1l3, Dpyd, Dram2, Dstn, Dynll1, Ebp, Ece1, Eci3, Ei24, Enpp2, Ephx1, Erlin1, Esd, Fabp1,
Fabp7, Fads1, Fah, Fahd1, Fasn, Fdft1, Fetub, Fndc3a, Gamt, Gbe1, Gclc, Gclm, Gdi2, Gjb1, Glul, Gnpnat1, Hacl1, Hadh, Hao2, Havcr1, Helz2, Hibadh, Hmgcr, Hmgcs1, Hnrnpm,
Hp, Hsbp1, Hsd17b2, Hsd17b6, HSD3B, Hspa5, Hspa8, Hspb8, Idi1, Isca2, Itih3, Itih4, Itpa, Ivns1abp, Kank1, Kat2b, Kdelr2, Pnp, Klkb1, Kmo, Lamp2, Lamtor2, Lamtor4, Lcat, Lgals8,
Lipc, LOC120101643, Lypla1, Mal2, Manf, Maob, Map2k5, Mbl1, Mcee, Mgat4b, Mgst1, Mpc1, Mpnd, Mrpl53, Msmo1, Mst1, Mtarc1, Mvd, Myh9, Ndel1, Ndfip1, Nedd4, Nfatc4, Nfe2l2, Nfib,
Nherf1, Ninj1, Nipsnap3a, Nit1, Nit2, Nme2, Nr0b2, Nrep, Nsdhl, Nt5e, Oaf, Osgin1, Otc, P4hb, Pacc1, Pcbp1, Pck1, Pdia5, Pgrmc1, Pigr, Plbd2, Plg, Pmvk, Pc, Pon2,
Ppdpf, Ppp2r1b, Prdx1, Prkd3, Psme2, Pxmp2, Rbp1, Rcbtb2, Retsat, RGD1565157, Rida, Rnase4, Rnf181, Rnf19a, Rpl10, Rpl12, Rpl23, Rpl39, Rpl6, Rps8, Rpsa, Sc5d, Sdcbp, Sec23b, Selenop,
Selenow, Serp1, Serpina3c, Serpina3m, Serpina3n, Serpind1, Serping1, Slc19a2, Slc25a30, Slc2a2, Slc37a4, Slc38a3, Slc66a2, Slco1a1, Smim14, Smpd1, Sorbs1, Srd5a1, St3gal6, Stac3, Stap2, Stard10, Stradb, Stt3b, Sult1a1,
Sult1e1, Sult2a1, Sypl1, Tardbp, Tars1, Tcp1, Tgoln2, Timm8a1, Tm9sf2, Tmbim6, Tmed2, Tmem150a, Tmem205, Tmem50a, Tmem97, Tram1, Trir, Tsc22d1, Tspan12, Ttn, Tubb4b, Ubl3, Ugdh, Ugp2, Ugt2b15,
Upb1, Urah, Uso1, Vdac3, Vegfa, Vtn, Xpo7, Zfp36l1

Gene list: Chlorpromazine-73 mg/kg in Water-Rat-Liver-0.25d
